AA-84-PX05_0.01uM
Homo sapiens, Harmonizome dataset NIBR DRUG-seq U2OS MoA Box Gene Expression Profiles

Dose=0.01uM, 2-Methylsulfinyl-8-pentan-3-ylpyrido[2,3-d]pyrimidin-7-one (Novartis, 18374784)

Link: https://pubchem.ncbi.nlm.nih.gov/compound/18374784
Set type: drug perturbation
Association: gene-drug perturbation associations by differential expression of gene following drug perturbation
Measurement: gene expression by RNA-seq

Decreased expression (1):
- RPL11 (ribosomal protein L11)
